# 4-Aminobenzohydrazide

Organism: Homo sapiens
Source: Harmonizome dataset DeepCoverMOA Drug Mechanisms of Action
Set type: drug perturbation
Association: gene-small molecule associations by differential expression of gene following small molecule perturbation
Measurement: protein expression by mass spectrometry

High expression (100):
ARHGAP42, RGP1, F13A1, ADAT1, ITGB1BP1, BCL2L12, TXNL1, CLK4, UBC, DOHH, DMD, ANXA2, CCAR2, SLC12A8, RNF113A, SMTN, FBXL2, LENG9, SUMO2, CAPN15, CCSER2, ZCCHC24, TRAPPC8, CTNND2, FBXL3,
PML, FOXO1, INO80B, OTULIN, ATP5F1A, PRDX1, ELF2, MALSU1, RPL13A, GJC1, HNRNPA1, GORAB, AAMDC, CEP44, ARHGEF4, PFN2, ZNF511, DDT, FEN1, ATXN3, PSMG4, SUPT4H1, RSAD1, DSTN, MPDU1,
EEF1A1, RHBDD1, FAM234B, ZKSCAN2, ACAD8, MYL6, TMPO, EIF3K, MAEA, TRIT1, PGLS, RPL10, INTS15, RTN4RL2, F2, AIMP2, AUNIP, ATP6V0D1, DHX9, RLIG1, SPPL3, SEMA4D, PWP1, CTCF, AEN,
FANCE, HSPA1L, BCL2L2, PROSER3, PUM1, H2BC18, ABCB1, UQCRFS1P1, DR1, SERF2, LEMD3, HBS1L, PWP2, STARD3NL, CMIP, CD59, RPL5, DESI1, PNPT1, FAM120B, CSDE1, PRDX3, POMP, CDC25A, FAM171A1

Low expression (98):
ADGRL1, NAV3, SLC71A2, GATAD1, USP13, SMCHD1, ARHGEF40, GPATCH3, SUGCT, PALM3, BCORL1, MLXIPL, TRIB3, TPM4, ZSCAN31, TXNDC9, MYH7B, ABHD15, ABCC9, ENPP1, MKS1, SSR1, KDM5B, WIZ, RGN,
KIAA1217, MED10, SGSM1, MTMR8, ZNF652, MIIP, SNTA1, TEN1, MEX3C, EHF, FRAS1, RNF170, PON3, SNPH, TYRO3, DCAF5, ZNF428, RNF130, TAB2, GPR180, PRR14, PRKD2, BRD7, SIVA1, ZSCAN20,
ROBO3, H2BC26, POLR3B, MLX, TSPAN9, MYO1D, LTA4H, VPS54, RCAN3, RAD52, ANGPTL4, PLEKHA2, SNRPD3, TAF15, VWA3B, TTC7B, FBXO46, ZGRF1, ARID3A, ATXN1L, OSTF1, BAIAP2, TPM1, HNRNPC, KRTCAP3,
ZNF611, PYGO2, ZFYVE21, NAA80, BICRAL, PDP2, CCDC57, CDC25B, SLC41A2, FGFBP1, ZNF655, TSC22D1, G2E3, MICB, KCTD21, NPRL2, DAAM1, DNAH5, PCDH1, KMT2B, GEMIN8, GNA11, NCBP2AS2

Link: https://pubchem.ncbi.nlm.nih.gov/compound/21450
